BRD-K67868012_PI 103 hydrochloride_MCF7_24.0_h_11.1_um
Homo sapiens, Harmonizome dataset LINCS L1000 CMAP Signatures of Differentially Expressed Genes for Small Molecules

Set type: small molecule perturbation
Association: gene-small molecule associations by differential expression of gene following small molecule perturbation
Measurement: gene expression by L1000 assay

Increased expression (26):
OLFM4, PLCB4, IKZF1, F2RL1, JAG1, SCGB1D2, ANK3, CRIM1, NAP1L1, HSPA2, IGF2BP3, SCGB2A2, SPOCK1, SCGB2A1, BMP2, NLRP2, 1060P11.3, NEB, GSN, KRT15, MX1, MUC2, CD24, RRAD, TKTL1,
P3H2

Decreased expression (20):
- KIF20A (kinesin family member 20A)
- MAP7 (microtubule associated protein 7)
- KYNU (kynureninase)
- POLG2 (DNA polymerase gamma 2, accessory subunit)
- ATP5F1C (ATP synthase F1 subunit gamma)
- VCAN (versican)
- LMO2 (LIM domain only 2)
- LAGE3 (L antigen family member 3)
- CDC20 (cell division cycle 20)
- UBE2S (ubiquitin conjugating enzyme E2 S)
- CDKN3 (cyclin dependent kinase inhibitor 3)
- CRABP2 (cellular retinoic acid binding protein 2)
- PLK1 (polo like kinase 1)
- KIF14 (kinesin family member 14)
- TPM4 (tropomyosin 4)
- RAD21 (RAD21 cohesin complex component)
- GOLT1B (golgi transport 1B)
- VAT1 (vesicle amine transport 1)
- PTTG1 (PTTG1 regulator of sister chromatid separation, securin)
- RGS4 (regulator of G protein signaling 4)
